CPC017 A375 6H-bapta-am-10.0
Homo sapiens, Enrichr library LINCS L1000 Chem Pert

Set type: genes differentially expressed after treatment with a drug or compound
Resource: https://clue.io/

Up-regulated or higher (32):
CDC45, TAF1D, TLCD3A, EIF5A, TCF21, BAZ2A, OGFRL1, PGRMC1, BTBD3, SLC25A13, IL6ST, UTP25, ALPK1, HNRNPA3, NPM3, CGREF1, GRN, ARHGAP32, ATP1A1, ISOC1, ADH5, CYP2A7, CXCL9, DENR, PROM1,
WWOX, FAM234B, CCDC81, RGS9, APOA1, UTP14A, HBB

Down-regulated or lower (28):
ATXN1, ZNF862, COL2A1, HESX1, APOC1, ANAPC5, FRZB, C14orf93, GPR135, GABRA4, ALDH3B1, HNRNPH2, DYRK1B, CCL18, SOX11, CD4, PLEKHH3, BLOC1S1, EGFR, BMP7, AOX1, BHLHE40, FHL2, MELK, LINC01565,
HSPH1, GPD2, ETF1
